# BRD-K24669989

Organism: Homo sapiens
Source: Harmonizome dataset LINCS L1000 CMAP Chemical Perturbation Consensus Signatures
Set type: small molecule perturbation
Association: gene-small molecule associations by differential expression of gene following small molecule perturbation
Measurement: gene expression by L1000 assay

Increased expression (217):
HNRNPU, PABPC3, PCDHB1, LRAT, ZBTB24, NONO, TAPBP, BTBD18, EZR, PIP, TAS2R7, ALDH3B2, PCNX2, FOXH1, POU5F1P3, PABPC1, RPL6, NACA, MCCC2, MDN1, KLF8, SLC25A1, KCNV2, CDKL5, CER1,
CYP26A1, TUBB4B, TMBIM6, SFMBT1, SPTBN5, ZNF682, LINC01278, GNRH1, BPY2, GABRG3, SLC29A3, HLA-C, KCNMB3, TNFSF11, SERPINB9, RNPEP, COL5A3, LRP2, CIT, MBTPS1, AKR1B1, SCAMP3, CHD7, SLAMF1, PKD1P1,
FRAT1, KCNAB3, RPN2, ZFP2, PMEL, AFAP1, BTNL2, RPL23AP32, CLDN6, PHLPP1, WNT10B, ITPR2, PRKX, ZIC3, CELSR1, HNRNPD, EEF2, GRK4, FAM174B, SETD4, YWHAZ, ACACA, GRIA1, RPL37, HEXA-AS1,
FXYD5, CLN3, FBXW10B, HDGF, AP3B2, RUNX1T1, CST5, LPO, HCRTR1, SEC14L1P1, SERHL2, SUOX, PNPLA4, ASPHD1, EIF4B, POMT1, CLEC16A, ATP9B, CD207, SH3BGRL3, TNIK, RACK1, CPLANE1, ST8SIA5, PLOD3,
TRPV1, LAS1L, GRIA4, ACADL, SPOCK2, NEDD4L, LIN28A, HSPD1, RHBDL1, MGST2, CS, SUSD5, CDH12, PLEKHB1, HNRNPA1, ZIC4, CFAP44, POU2F1, TNK1, CDK2, FABP7, SPTAN1, PLK2, ASTN1, KL,
MDFIC, SLC7A1, TAF6L, STATH, ABLIM3, SMR3B, GPR143, DNAH2, BMP4, USP10, ELAPOR1, SEMA3E, DCLK2, SCTR, HNRNPA2B1, MICAL1, TMEFF1, LINC01963, ARF1, FOXF2, PLXNA1, GLRA1, L1TD1, GABRB3, DOCK9,
MYH10, ZMYND8, SDHA, PPIL2, BTF3, DXO, AQP3, PIGT, CYB5R2, CD44, DHTKD1, NRCAM, RIC3, TP53, RBM26, EP400, KRTAP1-3, TNS3, NUDT13, COBL, CD63, PPME1, PEX6, SAP30L-AS1, HNRNPAB,
TUBB3, FAT1, DDX17, PIP4K2B, EPRS1, NF2, LIMCH1, TPI1, SLC75A1, NSD2, ACSBG1, TRPM1, STAU1, SLC25A42, NLGN1, ANOS1, DRD3, TAC1, TRAPPC10, NLRP2, LRRC8E, ENTREP1, FTO, TOMM20, DCAF1,
GRPR, INPP5K, LPCAT1, NAA16, GALNT10, ARHGAP32, RBM39, MSN, SUPT16H, ITSN1, CNNM3, SNRNP200, LPAR3, RBMY2FP, SLC16A6, NOP53, CACNA1I

Decreased expression (246):
RPS15A, RPS21, RPS3A, EMILIN1, UFSP2, ACTR10, HNF4A, GMFG, RBX1, SNX2, CXCL3, UTP11, C1D, PTS, CTBS, SASH3, COPS4, NDUFC1, TEX30, ADA, POLR1F, AQP9, RWDD1, UNC5C, TM2D1,
ATP5F1E, NLRP3, ATP5PO, C7, FAM162A, LST1, CR1, CDK1, G0S2, CCL11, MTMR6, RPA3, HPF1, TIPRL, STEAP1, MRPS22, HSD11B1, ATP5MJ, NDUFA6, HSD17B11, SEC23A, WNT2, GUCY1B1, FPR1, ZSWIM1,
STMN1, FRG1, ITGB3BP, ASNSD1, POP4, LSM1, ATP1B1, NCOA3, FNTA, HOXD11, PHOX2B, SDHB, PTRH2, SNRPG, PPIC, CRBN, MRPL58, SLC18A3, KCNJ8, C5AR1, COXFA4, RAMP1, NR0B1, PROX1, NSUN3,
PUS3, SREK1IP1, FKBP14, CEL, CNIH4, EMC7, CCN4, TMCO1, GLRX, SUCLG1, PRRX1, HTR2B, RNF7, COL3A1, NDUFB5, ENY2, FKBP3, DTWD1, PLN, CYTH3, USP16, MRPL39, SNAPC1, NDUFAB1, THBS2,
EIF2S1, CDKN3, NGDN, NDUFB3, FGF7, SNAI2, SLC27A5, RASGRP2, INTS12, SEC61G, CEP63, PSMA4, NDUFS4, TCF21, GSTO1, ANAPC10, MRPL35, MRPL46, C3AR1, MASP2, PKD1L1-AS1, EDEM3, COMMD8, GEMIN2, KATNBL1,
RFC4, MRPL33, MRPL20, NDUFA1, BTBD1, DES, DPM1, DCN, THAP1, AOC3, PPP1CB, COX17, HOXD10, RAB23, PLS1, MRPL22, TIMM10, FLRT2, RPS15, AIF1, ZNF226, HAND1, TPRKB, TSG101, FOLR2,
THOC7, PEAK1, LAMTOR3, SNAPC3, MRPS33, COPS3, GVINP1, PPP2R3C, PSMC6, HOXD9, EIF2B2, LAMTOR5, CSGALNACT2, UQCR11, C1orf174, DCK, AREG, ENOX2, PSMA3, PSMD9, COLEC11, BCL2A1, RAG1, ALG5, PPCDC,
LLGL2, CRYGB, ITGAE, RBMX2, GOLGA7, FILIP1L, PSMA6, NOL11, PIGH, MRPS15, MS4A1, PRPF18, ECM2, MRPL16, MMP12, ATP5PF, UEVLD, UBE2E1, RNF13, DUT, VRK1, NXF3, SULF1, PSMD13, NUBPL,
SNRPD1, DYRK4, LY96, CCNH, SMARCE1, FCGR2A, TNFAIP6, GTF2A2, COMMD3, ERO1A, MRPL13, POLR2G, PDCD10, NR1D2, MRPS31, CAPZA2, NEDD8, NDUFB6, TINF2, ITGB1BP1, CYP4F2, GMNN, CCR1, NPY5R, COL15A1,
RFXAP, MRPL40, GMFB, CCDC69, PLSCR1, TYMS, TMEM168, E2F6, CHMP2B, TLX2, ASPN, LAT2, SDHD, DLAT, COL1A2, BCAS2, POGLUT2, ACYP1, WASL, PBK, C1orf50
